Organism: Homo sapiens
Source: Enrichr library LINCS L1000 Chem Pert Consensus Sigs
Set type: genes differentially expressed after treatment with a drug or compound
Resource: https://maayanlab.cloud/sigcom-lincs/#/Download

Up-regulated or higher (245):
ABCC3, ABCC4, ABHD3, ACSL1, ACTB, ADGRF5, AEBP1, AIMP2, AKR1B1, AMDHD2, ANKMY2, APEX1, APOE, ASPN, ATP2A3, ATP5ME, BCL11B, BEX3, BSG, C1QA, C1QB, C2CD5, CA2, CALML5, CAPN3,
CBX1, CCDC86, CCL19, CCL8, CCNB2, CD163, CD36, CEBPA, CHN2, CHST2, CLC, CLGN, CNOT7, CNPY3, COL10A1, COL15A1, COL16A1, COL5A1, COMP, CPE, CPVL, CRISP3, CUL1, CXCL13, CXCL14,
CXCL2, CXCL9, DACT1, DCLK1, DDR2, DENND5A, DHX15, DNAJA3, DPF2, DSE, DYSF, E2F2, EIF3B, ELOVL5, ENPP1, EPHA4, ESYT1, EZH2, F5, FA2H, FADS2, FAM13A, FAP, FBN1, FCMR,
FGF13, FGL2, FLRT2, FOXO4, FXR1, GABRE, GAL, GALNT7, GAMT, GANAB, GCH1, GLG1, GNA11, GNAI1, GNAS, GNG11, GOLGA8A, GPC3, GPRC5B, GRK2, GSN, GUSB, HLA-DMB, HLA-DPA1, HLA-DPB1,
HLA-DQB1, HLTF, HOXB7, HOXC10, HOXC6, HOXD1, HPRT1, HSD17B2, HSPA8, HSPH1, IARS2, IDO1, IFRD2, IL6, ITGA6, ITM2A, ITPR3, KCNJ2, KCNS3, KCTD12, KLHL21, KPNB1, LAP3, LARP1, LGR4,
LOX, LRRC15, LSM5, LUM, LXN, LY6E, MAF, MAFB, MAMLD1, MAN2A1, MARCKSL1, MCM5, MET, MGP, MID1IP1, MMP11, MPDU1, MRPL12, MXRA5, MYLK, NDUFB11, NDUFB4, NELL2, NID2, NINJ2,
NNMT, NUAK1, NUP50, NUPR1, OLFML2B, OXA1L, PAK1, PAN2, PARP4, PCOLCE, PDGFC, PFKL, PFKP, PICALM, PIM2, PIP, PLA1A, PLAAT3, PLOD2, PLXDC1, PLXNC1, PMEL, PMP22, POSTN, PPP1CC,
PPP3CA, PRDX2, PTP4A3, PUF60, PURA, QDPR, REEP1, RPA3, RPS4Y1, RRAGD, RTL8A, RUNX1, SCGB1D2, SELENOP, SERPINF1, SFRP1, SFRP4, SIDT2, SIGLEC1, SKAP2, SLC20A1, SLC25A6, SLC46A3, SLC6A15, SLC7A8,
SLIT2, SMAD1, SMARCA1, SMC4, SNAI2, SNAP29, SNX11, SOX9, SPP1, SRPX, ST13, STIP1, SUN1, SUV39H1, SYNE1, SYNJ2, TACC3, TBC1D4, TBC1D5, TBL1X, TGFBI, TIMM9, TMEM131, TNFAIP6, TNIK,
TOX3, TPP1, TRAF3, TRIM44, TRMT112, TULP4, TXLNA, TYMS, UAP1, UBE2C, USP21, USP22, VPS35L, VPS51, WASF1, WSB2, WWC3, ZCCHC14, ZFPM2, ZWINT

Down-regulated or lower (245):
ACADSB, ADGRL2, ADH1B, AGTPBP1, AKT3, ALAS1, ALOX5AP, ANKRD6, ANO3, ANXA1, ANXA9, AOC1, AOX1, AREG, ARL3, ARPP19, ASCL1, ASS1, ATF3, AZIN1, BCL2L1, BMP4, BMP7, BPGM, CAMK2N1,
CASP10, CCL5, CCN2, CD9, CDC42EP3, CDKN1A, CEACAM1, CEBPB, CES1, CETN2, CFAP20, CHRDL1, CKB, CLCA4, CLIC5, CORO1A, CRABP2, CRIP1, CRNN, CRYAB, CRYBG1, CSRP1, CSTA, CTSD, CUX2,
CX3CL1, CXCL5, CYB561, CYB5A, CYP1A1, CYP4B1, DACH1, DAXX, DCUN1D4, DHRS2, DKK3, DNAJC12, DNAJC6, DSTN, DUOX2, DYRK4, EAF2, EHD3, EIF5A, ELF3, EMP1, EMX2, ENO2, ERAP2, ESR1,
ETHE1, EYA2, FAM107A, FBP1, FBXL12, FEZ1, FGFBP1, FHL1, FOS, FOSB, FOSL2, FXYD3, FXYD6, GABRP, GAD1, GASK1B, GDPD5, GFOD1, GLIPR1, GOLT1B, GPM6A, GPM6B, GPRC5A, GRAMD1C, GREB1,
HOPX, HPD, HSD17B6, HYOU1, ID1, ID3, ID4, IDS, IFI27, IGFBP2, IGFBP6, IL10RB, IL1A, IL1RN, INAVA, IRF6, ISG20, ITGAE, ITM2C, JAM2, JUN, KAZN, KIF5C, KLF6, KLK11,
KLK6, KRT13, KRT14, KRT15, KRT19, KRT23, KRT5, KRT6A, KRT7, LCN2, LEPROT, LGALS1, LGMN, LMOD1, LST1, MAL, MAOB, MCL1, MCTP1, MEIS2, MME, MMP3, MMP7, MRPL33, MT1F,
MT1G, MT1H, MT1HL1, MT1X, MT2A, MYB, MYBL1, NAMPT, NCAM1, NDRG2, NEBL, NEDD9, NR2F1, OLFM4, ORM1, PAH, PAPSS2, PCP4, PDZK1, PDZK1IP1, PERP, PGAM1, PGC, PHLDA1, PI3,
PID1, PLA2G2A, PLCB1, PLIN3, PLP1, PMP2, PNKP, POLE3, PPBP, PPP1R15A, PRELP, PRPF4, PRUNE2, PSMB8, PTPRO, RAB11FIP1, RAB25, RBP4, RCAN1, RCBTB2, RGCC, RND3, RPS6KA2, S100A12, S100A2,
S100A8, S100A9, S100P, SCNN1A, SDC4, SERPINA3, SERPINA5, SERPINB2, SGCB, SLC14A1, SLC22A4, SLC2A10, SLPI, SNAP25, SOCS2, SORBS1, SORBS2, SPOCK2, SPRR3, SRC, SRGN, SRPX2, STK38L, STON1, STS,
SYT1, TACSTD2, TARP, TCEAL1, TFF1, TIGAR, TLR4, TMEM158, TP53I3, TPD52L1, TPM4, TUBB2A, VEGFA, WFDC2, WIF1, ZBED2, ZFP36L2, ZNF226, ZNF432, ZYX

Set: Sulbutiamine
